Organism: Rattus norvegicus
Source: Enrichr library DrugMatrix
Set type: genes differentially expressed in rat or human cells and tissues after a compound
Resource: https://ntp.niehs.nih.gov/drugmatrix/

Up-regulated or higher (274):
Abcb11, Abcf2, Acly, Acsl4, Acta1, Adh1c, Adprs, Akr1b15, Akr7a3, Alb, Anpep, Anxa5, Ap1ar, Arfrp1, Arl8b, Armc10, Armcx3, Asns, Atad3a, Atf3, Atg101, Atp6ap2, Atp6v0b, Atp6v1c1, Atp6v1f,
Bckdhb, Bri3, Bsg, C1qbp, Canx, Casp4, Cc2d1b, Ccdc22, Ccdc47, Ccng1, Cd14, Cd63, Chac1, Chchd4, Chchd6, Cisd1, Cmss1, Cnn3, Cnppd1, Commd6, Comtd1, Creg1, Ctsl, Cuta, Cyp1a1,
Cyp1a2, Cyp51, Ddx1, Ddx27, Dennd5a, Desi2, Dgat2, Dnajb9, Dnase2b, Dnlz, Dohh, Dot1l, Dpm2, Dpp7, Dsp, Dynll2, Eif2s1, Eif2s2, Eif4ebp1, Eif5, Epcam, Erlin1, Etf1, Fads3, Fam162a,
Fam98a, Fasn, Fbl, Fbxo6, Fdft1, Fem1b, Fetub, Fkbp11, Fkbp1a, Fndc3a, Fosl1, G0s2, Gadd45a, Gar1, Gars1, Gclm, Gdf15, Gdi2, Glmp, Glod5, Golga4, Gpnmb, Grhpr, Grn, Gsta2,
Gtpbp2, H1f0, Hadhb, Hbs1l, Higd1a, Hikeshi, Hmox1, Hspa5, Hspb8, Hspe1, Iars1, Idi1, Ifit3, Ifrd1, Ifrd2, Ipo4, Isg20l1, Kansl2, Kcna2, Klf4, Lamtor1, Larp4b, Lars1, Lcn2, Ldha,
Ldhal1, Lgals3, Lmbrd1, LOC100912041, LOC103690178, Lsm14a, Ltv1, Maml3, Manba, Manf, Map2k1, Med10, Mfn2, Mgmt, Micu2, Mknk1, Mrpl30, Mrpl53, Mrps18b, Mrto4, Msmo1, Mthfd2, Mvd, Mvk, Naxd,
Ndrg1, Ndufs7, Ngdn, Nhej1, Nifk, Ninj1, Nme1, Nme2, Nme6, Nop58, Npc2, Npm1, Nqo1, Nsun2, Ntmt1, Nufip1, Nupr1, Oasl, Odc1, Osbp, Oser1, Otud4, Ovca2, P2ry2, Pacc1,
Pck2, Pdcd2, Pdk1, Pdrg1, Pelo, Pgk1, Pgp, Pgrmc2, Pitpnb, Pitrm1, Plin3, Plpp5, Pmm2, Pmvk, Pole4, Popdc2, Ppa1, Ppm1a, Ppp1r3c, Ppp2ca, Prps1, Psat1, Psmd6, Psph, Ptgr1,
Ptpn11, Pum3, Rab24, Rad23b, Reep6, RGD1561181, RGD1563521, RGD1564906, RGD1565157, Rnh1, Rnps1, Rpf2, Rpl12, Rpl23, Rpl6, Rpp14, Rps3a, Rsad2, Sars1, Sc5d, Sec11c, Sec22b, Secisbp2l, Serp1, Serpina3c,
Sft2d2, Shmt2, Slc17a5, Slc25a33, Slc3a2, Slc40a1, Slc48a1, Slc7a5, Smim14, Smox, Spns1, Srm, Srxn1, Ssr2, Ssx2ip, Stbd1, Stk10, Stmn1, Stx4, Supt16h, Tceal9, Tecpr1, Thada, Timm10, Tmbim6,
Tmem147, Tmem254, Tollip, Tprg1l, Trappc2l, Trnt1, Tsku, Tuba1b, Uap1l1, Ube2f, Ube2j1, Ubr5, Ugdh, Usp18, Vac14, Vdac2, Wars1, Wbp2, Wdr12, Yae1, Yars1, Ybx3, Zfp598, Zwint

Down-regulated or lower (326):
Acaa2, Acadl, Acadvl, Acta2, Adi1, Adora3, Adtrp, Auh, Agrn, Akr1a1, Alad, Alcam, Aldh3a2, Ang, Ankrd13c, Anp32a, Apcs, Apoa1, Apoa2, Apoa5, Apoc1, Arf4, Arhgap8, Arl6ip5, Asgr1,
Atp1b1, Atp5f1a, Atp5mc2, Atp5mc3, Atp5mf, Avpr1a, Baat, Babam2, Bcap31, Bkgd, Btbd2, C10h5orf15, C13h1orf115, C4bpa, C4bpb, C9, Ca3, Calm2, Calm3, Cav1, Ccl6, Ccni, Cd1d1, Cd276, Cdh1,
Cdipt, Cfl1, Churc1, Cib1, Cidea, Cideb, Cldn3, Clu, Cnih4, Cnp, Copb2, Cops9, Copz1, Cp, Cpb2, Cpn1, Cpne3, Cr1l, Csrp1, Cxcl1, Cxcl16, Cxcl9, Cxxc5, Cyp2c22, Cyp2c6,
Cyp2e1, Depp1, Dhrs1, Dio3, Dnpep, Dram2, Dstn, Dus1l, Ebpl, Echdc2, Ei24, Eif3h, Emc10, Enpp3, Ephx1, F10, F5, Fabp1, Fabp7, Fam120a, Fam3a, Fcgrt, Fgb, Flna, Fth1,
G3bp2, Gabarap, Gbe1, Gc, Gclc, Gda, Gldc, Glod4, Glul, Gnpnat1, Gstm1, Gsta3, Gstp1, Gstt3, Gusb, Gypc, Hacd2, Hadh, Havcr1, Hcfc1r1, Higd2a, Hmgn1, Hmgn3, Hnrnpa1, Hnrnpk, Hnrnpm,
Hp, Hprt1, Hrg, Hsd17b6, HSD3B, Hspa8, Ilk, Irf1, Itih3, Itih4, Itm2c, Khk, Klf6, Pnp, Lamp2, LOC100125365, LOC100910973, LOC120101643, LOC120102456, LOC685548, Lrpap1, Lsr, Lurap1l, Lypla2, Mal2,
Maob, Map2k5, Mdh2, Mfge8, Mgat1, Mgst1, Mif, Mpc1, Mpp1, Mrpl18, Mrps12, Msrb1, Mtarc2, Mxd4, Nap1l4, Ndufb5, Ndufb7, Nedd4, Net1, Nfe2l2, Nipsnap1, Nipsnap3a, Nlgn2, Nme3, Nptxr,
Nudt16l1, Orm1, P4hb, Pah, Palm2akap2, Park7, Pawr, Pbld1, Pck1, Pdcd6ip, Pdia3, Pdlim1, Pdlim5, Pecr, Pfdn1, Pfdn5, Pgrmc1, Pigr, Pkdcc, Plaat3, Plat, Plcg1, Pnrc1, Pon1, Ppfibp1,
Ppp1ca, Prdx1, Prdx2, Prdx4, Prelid1, Psma4, Psmb10, Psmb3, Psmb7, Psmd2, Psme1, Psme2, Ptpn21, Pts, Pttg1ip, Pyroxd2, Qprt, Rab11a, Rab17, Rab5if, Rack1, Rarres2, Rbbp7, Rbis, Rbp1,
Rhoa, Rhoc, Rnase4, Rnls, Rpl32, Rpl39, Rps15, Rps17, Rps19, Rps6, Rps8, Rpsa, Rras, RT1-Da, S100a16, Sae1, Sdcbp, Sdhb, Sec11a, Selenbp1, Selenof, Selenop, Selenow, Serpina10, Serpina3n,
Serpinb9, Serping1, Sh3bgr, Slc22a18, Slc25a3, Slc2a2, Slc31a2, Slc38a3, Slc39a4, Slc4a4, Snrpel1, Snw1, Snx3, Sod2, Sorbs2, Spp2, Sptbn1, Sqor, Srd5a1, Stap2, Stat3, Stmp1, Stradb, Sult1a1, Tagln,
Tagln2, Tbca, Tceal8, Tdrd7, Tes, Tgm2, Tjp2, Tln1, Tm4sf4, Tmed10, Tmed2, Tmed9, Tmem14c, Tmem176a, Tmem183a, Tmem205, Tmem223, Tmem43, Tmem50a, Tnfrsf12a, Tpt1, Trak2, Tram1, Trap1, Trappc1,
Tsc22d1, Tsen34, Tspan31, Tubb5, Txndc15, Ube2l6, Ubl3, UGT1A6, Ugt2b15, Uqcrc2, Uqcrh, Urah, Urod, Usp3, Vamp5, Vkorc1, Vmp1, Vps9d1, Vtn, Wbp1l, Wfdc2, Wsb2, Ythdf3, Zfand6, Zfp36l1

Set: Clotrimazole-60 uM in DMSO-Rat-Primary rat hepatocytes-1d
